# CPC013 A549 24H-BRD-K09854848-10.0

Organism: Homo sapiens
Source: Enrichr library LINCS L1000 Chem Pert
Set type: genes differentially expressed after treatment with a drug or compound
Resource: https://clue.io/

Up-regulated or higher (88):
- ABHD2 (abhydrolase domain containing 2, acylglycerol lipase)
- ADRA1A (adrenoceptor alpha 1A)
- AGO1 (argonaute RISC component 1)
- ALDH4A1 (aldehyde dehydrogenase 4 family member A1)
- ANP32A (acidic nuclear phosphoprotein 32 family member A)
- APOBR (apolipoprotein B receptor)
- APOE (apolipoprotein E)
- ARHGEF16 (Rho guanine nucleotide exchange factor 16)
- ARID3B (AT-rich interaction domain 3B)
- ARID4B (AT-rich interaction domain 4B)
- ARIH2 (ariadne RBR E3 ubiquitin protein ligase 2)
- ARL2BP (ARF like GTPase 2 binding protein)
- ARPC2 (actin related protein 2/3 complex subunit 2)
- ATG9A (autophagy related 9A)
- ATP2C1 (ATPase secretory pathway Ca2+ transporting 1)
- ATP6V1E1 (ATPase H+ transporting V1 subunit E1)
- BAP1 (BRCA1 associated deubiquitinase 1)
- BAZ2A (bromodomain adjacent to zinc finger domain 2A)
- BNIP3L (BCL2 interacting protein 3 like)
- CAPZA2 (capping actin protein of muscle Z-line subunit alpha 2)
- CCHCR1 (coiled-coil alpha-helical rod protein 1)
- CCNA2 (cyclin A2)
- CCNB1 (cyclin B1)
- CDC14A (cell division cycle 14A)
- CDC40 (cell division cycle 40)
- CHD5 (chromodomain helicase DNA binding protein 5)
- CLP1 (cleavage factor polyribonucleotide kinase subunit 1)
- COL4A3 (collagen type IV alpha 3 chain)
- CORO1A (coronin 1A)
- CYP4A11 (cytochrome P450 family 4 subfamily A member 11)
- CYP4F11 (cytochrome P450 family 4 subfamily F member 11)
- DNAI2 (dynein axonemal intermediate chain 2)
- DNAJC6 (DnaJ heat shock protein family (Hsp40) member C6)
- DR1 (down-regulator of transcription 1)
- DRAM1 (DNA damage regulated autophagy modulator 1)
- DRD1 (dopamine receptor D1)
- DST (dystonin)
- DYRK1B (dual specificity tyrosine phosphorylation regulated kinase 1B)
- ESR1 (estrogen receptor 1)
- FAM171A1 (family with sequence similarity 171 member A1)
- FRS2 (fibroblast growth factor receptor substrate 2)
- GDPD5 (glycerophosphodiester phosphodiesterase domain containing 5)
- GNAI3 (G protein subunit alpha i3)
- GOSR1 (golgi SNAP receptor complex member 1)
- GPC4 (glypican 4)
- GPHN (gephyrin)
- HADHA (hydroxyacyl-CoA dehydrogenase trifunctional multienzyme complex subunit alpha)
- HCG4B (HLA complex group 4B)
- HEBP1 (heme binding protein 1)
- HFE (homeostatic iron regulator)
- HK1 (hexokinase 1)
- HLTF (helicase like transcription factor)
- HSD17B11 (hydroxysteroid 17-beta dehydrogenase 11)
- IKBKE (inhibitor of nuclear factor kappa B kinase subunit epsilon)
- ITPR1 (inositol 1,4,5-trisphosphate receptor type 1)
- KCNK1 (potassium two pore domain channel subfamily K member 1)
- LINC01565 (long independently transcribed non-coding RNA 1565)
- LMO4 (LIM domain only 4)
- LOXL1 (lysyl oxidase like 1)
- LSM14A (LSM14A mRNA processing body assembly factor)
- MAP3K4 (mitogen-activated protein kinase kinase kinase 4)
- NOX4 (NADPH oxidase 4)
- NPM1 (nucleophosmin 1)
- NPRL3 (NPR3 like, GATOR1 complex subunit)
- NR0B2 (nuclear receptor subfamily 0 group B member 2)
- ODR4 (odr-4 GPCR localization factor homolog)
- P4HA2 (prolyl 4-hydroxylase subunit alpha 2)
- P4HTM (prolyl 4-hydroxylase, transmembrane)
- PDX1 (pancreatic and duodenal homeobox 1)
- PKD1L1-AS1 (PKD1L1 antisense RNA 1)
- PKP3 (plakophilin 3)
- PLEKHH3 (pleckstrin homology, MyTH4 and FERM domain containing H3)
- PPP1R17 (protein phosphatase 1 regulatory subunit 17)
- PRRC2C (proline rich coiled-coil 2C)
- PSMB10 (proteasome 20S subunit beta 10)
- PTGDR (prostaglandin D2 receptor)
- PTK2B (protein tyrosine kinase 2 beta)
- REX1BD (required for excision 1-B domain containing)
- RPL37 (ribosomal protein L37)
- SGF29 (SAGA complex associated factor 29)
- SLC5A6 (solute carrier family 5 member 6)
- SOS2 (SOS Ras/Rho guanine nucleotide exchange factor 2)
- SPACA9 (sperm acrosome associated 9)
- TCERG1 (transcription elongation regulator 1)
- TLL2 (tolloid like 2)
- WASHC3 (WASH complex subunit 3)
- ZKSCAN5 (zinc finger with KRAB and SCAN domains 5)
- ZNF586 (zinc finger protein 586)

Down-regulated or lower (87):
ABCA12 ABCC6 ACOX1 ADAMTS9 ADAR ADGRB1 AGPAT4 AKT1 ALDH18A1 AMH AOX1 AP2B1 ARHGAP33 ATG2B ATN1 ATP6V0C AURKA BAHD1 BAIAP3 BCLAF1 BTN3A1 CALM1 CALY CCNC CD164
CD55 CDK10 CDKN2D CEACAM7 CHML CHRNA4 CNOT8 COCH COPE CRCT1 CRK CRYGB CSF1 CTAG2 CYP2D6 DHRS7B DPT ECEL1 ELF4 EPB41L4B EPHB2 EPS8L2 ERBB2 GFRA3 GM2A
GPLD1 GPRASP3 GTF2E1 HBB HNRNPA3 IDH3G IGFALS ITGA2 JUN KCND3 KYAT3 LHCGR LMF2 LRRC41 MAPK13 METTL4 MPP3 NALF2 NFIB NOC2L NOS2 NT5DC2 PACSIN3 PIGB PLP1
PTPRC RAB27A RPAP1 RSRP1 TGFBR2 TJP1 TOR1A TOX4 TRAM2 UCP3 WASF3 WDR83OS
